# BRD-K13662825_dinaciclib_MCF7_24_h_10_um

Organism: Homo sapiens
Source: Harmonizome dataset LINCS L1000 CMAP Signatures of Differentially Expressed Genes for Small Molecules
Set type: small molecule perturbation
Association: gene-small molecule associations by differential expression of gene following small molecule perturbation
Measurement: gene expression by L1000 assay

Increased expression (140):
- 1060P11.3
- ACTR2 (actin related protein 2)
- ADD3 (adducin 3)
- AGPAT1 (1-acylglycerol-3-phosphate O-acyltransferase 1)
- AKR1B1 (aldo-keto reductase family 1 member B)
- ALDH1A3 (aldehyde dehydrogenase 1 family member A3)
- ALDH5A1 (aldehyde dehydrogenase 5 family member A1)
- ANO1 (anoctamin 1)
- APOA2 (apolipoprotein A2)
- AQP3 (aquaporin 3 (Gill blood group))
- AQP9 (aquaporin 9)
- ASPN (asporin)
- ATF3 (activating transcription factor 3)
- BAG1 (BAG cochaperone 1)
- BAG6 (BAG cochaperone 6)
- BCHE (butyrylcholinesterase)
- CADM1 (cell adhesion molecule 1)
- CALD1 (caldesmon 1)
- CCL5 (C-C motif chemokine ligand 5)
- CEP70 (centrosomal protein 70)
- CFB (complement factor B)
- CFD (complement factor D)
- CILP (cartilage intermediate layer protein)
- CKB (creatine kinase B)
- CLDN1 (claudin 1)
- CLEC2B (C-type lectin domain family 2 member B)
- COL5A2 (collagen type V alpha 2 chain)
- CPM (carboxypeptidase M)
- CXADR (CXADR cell adhesion molecule)
- CXCL8 (C-X-C motif chemokine ligand 8)
- DBN1 (drebrin 1)
- DEFB1 (defensin beta 1)
- DEGS1 (delta 4-desaturase, sphingolipid 1)
- DUSP1 (dual specificity phosphatase 1)
- DUSP22 (dual specificity phosphatase 22)
- ECM1 (extracellular matrix protein 1)
- EIF5A (eukaryotic translation initiation factor 5A)
- EPB41L3 (erythrocyte membrane protein band 4.1 like 3)
- EPCAM (epithelial cell adhesion molecule)
- EPHX1 (epoxide hydrolase 1)
- EREG (epiregulin)
- F2R (coagulation factor II thrombin receptor)
- FADS2 (fatty acid desaturase 2)
- FBLN1 (fibulin 1)
- FLOT1 (flotillin 1)
- FN1 (fibronectin 1)
- FOXF1 (forkhead box F1)
- FTH1 (ferritin heavy chain 1)
- G0S2 (G0/G1 switch 2)
- GABARAPL1 (GABA type A receptor associated protein like 1)
- GLO1 (glyoxalase I)
- GNAI2 (G protein subunit alpha i2)
- GPX1 (glutathione peroxidase 1)
- GUCY1B1 (guanylate cyclase 1 soluble subunit beta 1)
- GUK1 (guanylate kinase 1)
- HCAR3 (hydroxycarboxylic acid receptor 3)
- HEG1 (heart development protein with EGF like domains 1)
- HERC5 (HECT and RLD domain containing E3 ubiquitin protein ligase 5)
- HLA-DQA1 (major histocompatibility complex, class II, DQ alpha 1)
- HSD17B11 (hydroxysteroid 17-beta dehydrogenase 11)
- IFITM1 (interferon induced transmembrane protein 1)
- IFITM2 (interferon induced transmembrane protein 2)
- IFITM3 (interferon induced transmembrane protein 3)
- IGFBP7 (insulin like growth factor binding protein 7)
- IL1R1 (interleukin 1 receptor type 1)
- IL1RN (interleukin 1 receptor antagonist)
- IL6ST (interleukin 6 cytokine family signal transducer)
- IL7R (interleukin 7 receptor)
- ISYNA1 (inositol-3-phosphate synthase 1)
- KCNJ2 (potassium inwardly rectifying channel subfamily J member 2)
- KCNK3 (potassium two pore domain channel subfamily K member 3)
- LAMP3 (lysosome associated membrane protein 3)
- LCN2 (lipocalin 2)
- LGR5 (leucine rich repeat containing G protein-coupled receptor 5)
- LRBA (LPS responsive beige-like anchor protein)
- LYN (LYN proto-oncogene, Src family tyrosine kinase)
- MAOA (monoamine oxidase A)
- MAP1B (microtubule associated protein 1B)
- MAP4K4 (mitogen-activated protein kinase kinase kinase kinase 4)
- MEIS2 (Meis homeobox 2)
- METRN (meteorin, glial cell differentiation regulator)
- MSN (moesin)
- MXRA5 (matrix remodeling associated 5)
- MYLK (myosin light chain kinase)
- NFE2L3 (NFE2 like bZIP transcription factor 3)
- NID2 (nidogen 2)
- NLRP2 (NLR family pyrin domain containing 2)
- NQO2 (N-ribosyldihydronicotinamide:quinone dehydrogenase 2)
- NRGN (neurogranin)
- NTS (neurotensin)
- NUCB1 (nucleobindin 1)
- OASL (2'-5'-oligoadenylate synthetase like)
- OLFM4 (olfactomedin 4)
- P4HA1 (prolyl 4-hydroxylase subunit alpha 1)
- PECAM1 (platelet and endothelial cell adhesion molecule 1)
- PGGHG (protein-glucosylgalactosylhydroxylysine glucosidase)
- PLAT (plasminogen activator, tissue type)
- PLPP1 (phospholipid phosphatase 1)
- PLS3 (plastin 3)
- POLR2E (RNA polymerase II, I and III subunit E)
- PSAT1 (phosphoserine aminotransferase 1)
- PSPH (phosphoserine phosphatase)
- PTGS1 (prostaglandin-endoperoxide synthase 1)
- R3HDM4 (R3H domain containing 4)
- RAB2A (RAB2A, member RAS oncogene family)
- RBP1 (retinol binding protein 1)
- REG1A (regenerating family member 1 alpha)
- RGS4 (regulator of G protein signaling 4)
- RSAD2 (radical S-adenosyl methionine domain containing 2)
- SCD5 (stearoyl-CoA desaturase 5)
- SEL1L3 (SEL1L family member 3)
- SEPTIN6 (septin 6)
- SERPINB1 (serpin family B member 1)
- SERPINB9 (serpin family B member 9)
- SERPING1 (serpin family G member 1)
- SFRP1 (secreted frizzled related protein 1)
- SFRP4 (secreted frizzled related protein 4)
- SLC2A3 (solute carrier family 2 member 3)
- SPARC (secreted protein acidic and cysteine rich)
- SPARCL1 (SPARC like 1)
- STAT3 (signal transducer and activator of transcription 3)
- STC1 (stanniocalcin 1)
- TCF4 (transcription factor 4)
- TFPI2 (tissue factor pathway inhibitor 2)
- TGFA (transforming growth factor alpha)
- TKTL1 (transketolase like 1)
- TMSB15A (thymosin beta 15A)
- TNFSF10 (TNF superfamily member 10)
- TTC3 (tetratricopeptide repeat domain 3)
- UBE2E3 (ubiquitin conjugating enzyme E2 E3)
- UBE2G2 (ubiquitin conjugating enzyme E2 G2)
- UCHL1 (ubiquitin C-terminal hydrolase L1)
- VCAN (versican)
- VTCN1 (V-set domain containing T cell activation inhibitor 1)
- WNT4 (Wnt family member 4)
- WSB1 (WD repeat and SOCS box containing 1)
- XAF1 (XIAP associated factor 1)
- XPNPEP1 (X-prolyl aminopeptidase 1)
- ZMYM2 (zinc finger MYM-type containing 2)
- ZSCAN18 (zinc finger and SCAN domain containing 18)

Decreased expression (125):
JMJD6 SLC2A1 ADNP CDC42EP4 CXCL14 TIMM9 ABAT KRT6B RNPS1 DCPH1 CDC42EP3 ARPP19 CDC20 TM9SF3 IER5 SERPINB5 DKK1 DNAJA1 NXT1 NOL11 SEC24B TSPYL5 SLC19A2 DNAJB1 TBP
DDX39A PLK1 CDK1 TUBB2A POP4 SPINK1 PTX3 GCH1 XBP1 PDHX PRSS23 CD164 CHERP TOB1 MELK VCAM1 GLOD4 SORL1 PTRH2 NUP62 FOXJ3 HEATR1 VGLL4 GATA3 PARP2
H2BC8 RAE1 HSPA1A ARL6IP1 NCOA3 UBE2C PUF60 USP7 PEG10 IGF1R CACYBP GALNT6 TBL1XR1 PRNP NGDN PCNA TACSTD2 BASP1 TMEM97 CRYBG1 TUBD1 SLC38A2 NFKBIA HSPA6 USP22
IMP3 HSPA8 DDX3X TXLNA YWHAE RAB14 TFB2M GINS1 KPNA2 MARCKS POLE2 TSPYL1 ZNF706 TUBB3 FBP1 GABPB1 SCAND1 MREG HMGB2 TFAP2C PCLAF C2CD5 CHORDC1 CSTF1 KRT14
ARMCX6 BAMBI TPD52L1 PHF20 CDKN1B KRT7 H2AX MKI67 ABCF3 CCNA2 ELF5 SLC38A1 PANK2 FASTKD5 SNX5 SOX4 ATMIN BAG3 SFN HPGD GPSM2 CA12 CREBBP NOP56 NR2F2
